Organism: Rattus norvegicus
Source: Enrichr library DrugMatrix
Set type: genes differentially expressed in rat or human cells and tissues after a compound
Resource: https://ntp.niehs.nih.gov/drugmatrix/

Up-regulated or higher (333):
Aadat, Acaa1b, Acsl3, Acta2, Acy1, Adam15, Adamtsl4, Adh1c, Adss2, Agxt2, Anpep, Anxa1, Anxa5, Ap2m1, Aph1a, Apoe, Arf4, Arf5, Arl1, Aspg, Atp1b1, Atp1b3, Atp5mc2, Atp5mc3, Atp5pb,
Atp6v1c1, Bloc1s2, Bpnt1, Brd2, Bri3, Bsg, Btbd2, Btf3, C5h1orf210, Calb1, Calm3, Canx, Cavin3, Cbx6, Ccdc17, Cd63, Cd74, Cdc42, Cdo1, Ces1c, Churc1, Cisd1, Cldn3, Clu, Cndp1,
Cnn3, Cnot8, Copa, Copb2, Copg1, Cops4, Copz1, Cox7a2l, Cp, Crb3, Crtap, Csrp1, Ctbp1, Ctdsp1, Cth, Ctsc, Ctsd, Ctss, Cwc27, Cx3cl1, Cxcl12, Cyb5a, Cycs, Cyp2e1, Cyp4a8,
Cyp4b1, Dao, Dars1, Dek, Dgkg, Dhrs1, Dnpep, Dpp4, Dynll1, Eef2, Egf, Ehd2, Eif3g, Eif5, Emc10, Emc3, Eml2, Entpd4, Epcam, Ephx2, Ezr, Fahd1, Fahd2a, Fam76a, Fbln5,
Fbp1, Fbxo9, Fbxw11, Fbxw5, Fhl1, Fkbp5, Fmo1, Fmo3, Fth1, Fzd5, G0s2, Gadd45a, Galnt11, Gamt, Gclc, Gclm, Gldc, Glul, Gnb1, Gpat4, Gsta2, Gstm1, Gucy1b2, Hacl1, Havcr1,
Hbp1, Hbs1l, Herpud1, Hmgn1, Hmgn3, Hnmt, Hnrnpa1, Hnrnpf, Hoga1, Hopx, Hp1bp3, Hpn, Hprt1, Hsd11b2, Hspa4, Hspa5, Hspa8, Hspbap1, Hspe1, Iah1, Ibsp, Id3, Ifngr1, Igfbp3, Igfbp5,
Il33, Ip6k1, Ivns1abp, Kifc1, Klf9, Klk1b3, Pnp, Lamp1, Ldhal1, Ldhb, Lgals3bp, LOC120101643, LOC685548, Lrpap1, Maf1, Map3k12, Mccc1, Minpp1, Mlec, Mme, Mpc1, Mrfap1, Mrpl9, Mrps25, Msrb1,
Mtarc2, Mtmr11, Nat8f3, Ncbp1, Nedd4, Nedd8, Nherf1, Niban2, Nit1, Nop53, Npc2, Npm1, Ntmt1, Nudt21, Odc1, P4hb, Pah, Papss1, Pbld1, Pccb, Pck1, Pdia3, Pdzd11, Pecr, Pfdn1,
Pfdn5, Pgk1, Pgrmc1, Phldb1, Pitpnb, Pkig, Pklr, Plau, Plcg1, Plekhb2, Plpp2, Ppfia4, Ppp1cc, Ppp2ca, Ppp2r1b, Ppp2r5e, Ppp3r1, Prdx2, Prodh2, Psma1, Psma4, Psmb3, Psmb7, Psmc2, PTHR1,
Pttg1ip, Pxmp4, Pyroxd2, Rab11a, Rab5a, Rack1, Raly, Ranbp1, Rapgef5, Ren, RGD1561181, Rhbdf1, Rheb, Rin2, Rnh1, Rpl10, Rpl10a, Rpl12, Rpl21, Rpl23, Rpl39, Rpl6, Rpp14, Rps11, Rps15,
Rps3a, Rps6, Rpsa, RT1-Da, Rufy3, Scoc, Sdcbp, Sephs1, Serp1, Sert1, Sf3b2, Slc19a1, Slc25a10, Slc25a3, Slc25a45, Slc27a2, Slc37a4, Slc38a2, Slc3a1, Slc44a4, Slc6a18, Slc7a12, Slco1a1, Slco1a8, Smad5,
Smpd1, Snn, Snw1, Snx33, Snx5, Sparc, Spats2, Spp1, Spsb1, Srrm2, Srsf5, Stk10, Stk38, Stmn1, Suclg1, Sult1c2a, Swi5, Tagln, Taldo1, Tbc1d10a, Tbca, Tcp1, Thada, Thnsl2, Tmed2,
Tmed4, Tmem176a, Tmem39b, Tmt1a, Tpm4, Tprg1l, Tpt1, Tram1, Tsc22d1, Tspan8, Tst, Tubb4b, Tubb5, Txn1, Tyrobp, Uap1l1, Ube2b, Ube2e2, Ube2z, Ubqln1, Ung, Uso1, Usp2, Usp5, Vdac2,
Vps25, Wbp1l, Wbp2, Wfdc2, Wnk1, Xylb, Ywhag, Zfp354a

Down-regulated or lower (267):
Ndufa10l1, Gchfr, Cmbl, Cops2, Trim35, Gstt3, Slc22a2, Ptgds, Afg3l2, Prdx1, Ufsp2, Hrg, Ndufs2, Ucp1, Hibadh, Rps20, Palm2akap2, Mrps23, Gc, Fos, Cux1-ps1, Smtnl2, Pgam1, Cox14, Sdhb,
Osgin1, Ndrg1, Gprc5c, Son, Rps8, RGD1564906, Pold4, Pnrc1, Cs, Tns1, Atp5f1a, Eif3a, Id2, Uba2, Cdc50a, Cops6, Ctsh, Fh, LOC302085, Adtrp, C1qbp, Tmem150a, Vegfa, Slc16a1, S100a4,
Krt7, Psph, Dyrk2, Kmo, Arl2bp, Nit2, Atp5f1d, Inmt, Stard7, Popdc2, Tgoln2, Nrep, Chpt1, Abca2, Gatm, Etfb, Depp1, Apcs, Jun, Tsc22d4, Fxyd2, Brk1, Pex13, Abhd17c, Uqcrh,
Rida, Smagp, Gbe1, Sod1, Akr1a1, Plpbp, Bcap31, UGT1A6, Thap3, Irf2bpl, Mxd4, Sostdc1, Adora3, Commd8, Slc39a8, Umod, Pabir1, Anapc5, Hadh, Tmed7, Slc4a4, Inhbe, Gnmt, Gpha2, Cnppd1,
Ghdc, Timm10, Zfp36, Galm, Immt, L1cam, Nipsnap1, Slc6a8, Bkgd, Mdh2, S100a16, Gpx3, Tff3, Sephs2, Bag3, Col4a5, Ybx3, Ddit4l, Tmlhe, Tmem14c, Pxmp2, Cstb, Aspa, Selenof, Kdelr2,
Acad8, Etnk1, Ehhadh, Sgta, Vdac3, Btg2, Ndufb8, Slc22a1, Rps17, Clcnka, Atrnl1, S100a1, Selenop, Cpped1, Ran, Cbs, Gstp1, Ldhd, Echdc2, Sumo3, Defb1, Mcee, Tacr1, Cela1, Prp2,
Mgat3, LOC103690178, Clpx, Retsat, Pcca, Decr1, Apoo, Oplah, Auh, Scp2, Lgalsl, Bend5, G6pc1, Gsta3, Gabarap, Fuca1, Rps19, Acadm, Ugdh, Sod2, Pcbp1, Glod5, Eci3, Pdcd2, Chchd3,
Vps51, Dusp7, Mrps5, Mif, Rpl35a, Klhdc8a, Hao2, Htra1, Retreg1, Clta, Ptcd3, L3hypdh, Akr1b1, Sorbs1, Alas2, St3gal6, Rab17, Hnrnpm, Isyna1, Rnf128, Prelid1, Tuba1b, Skap2, Ninj1, Akr7a3,
LOC690109, Atp5po, Zfp36l1, Psmb4, Psat1, Mgst1, Banf1, Ndufb11, Tmem256, B3GNT1, Spp2, Acaa2, Atp6v0e2, Wsb2, Dst, Nlgn2, Plbd2, Aldh6a1, Cltrn, Atp6ap2, Bach1, Cfl1, Anp32a, Slc22a12, Degs1,
Kcna2, Rpl29, Prkar2a, Ankrd13c, Slc25a30, Tmem252, Ppp1r1b, Bmal1, HIAT1, Chst10, Lrp2, Ddc, Ppp1r1a, Calml4, Marcks, Zc3h15-ps3, Ca2, Rbp1, Rbbp6, Uqcrc2, Slc25a25, Acat1, Nme2, C13h1orf116, Mrps33,
Park7, Lactb2, Cisd3, Prph, Atp5mf, Ggh, Txnip, Timm13, Rufy1, St3gal5, Kank1, Dcxr, Esd, Hsbp1, Pawr, Atp5mc1, Ppfibp1

Set: Temafloxacin-1000 mg/kg in CMC-Rat-Kidney-5d
